Organism: Mus musculus
Source: Enrichr library RNA-Seq Disease Gene and Drug Signatures from GEO
Set type: genes differentially expressed between conditions of a GEO RNA-seq study
Resource: http://www.ncbi.nlm.nih.gov/geo/

Up-regulated or higher (498):
1810009A15Rik, Coxfa4l3, Aaas, Abcf2, Acat2, Acp1, Adh5, Aebp2, AI606181, Anxa2, Anxa3, Anxa8, Ap2m1, Apex1, Arhgap1, Arpp19, Ash2l, Atg4b, Atp5pf, Atp6v0b, Atp6v0e2, Atp6v1a, AW822252, Azin1, Banf1,
Bcat1, Bccip, Bhmt, Brix1, Btf3, Btg2, Bzw1, Calb1, Calm2, Capza1, Capza2, Ccn3, Ccnb1, Cct3, Cct5, Cct7, Ccz1, Cd63, Cd81, Cd9, Cdc42, Cdc5l, Cdk1, Cdkn1a, Cenpe,
Cenpt, Cep89, Cfl1, Chchd5, Chmp2a, Chmp5, Ciao2a, Cks1b, Cks2, Clrn1, Cnbp, Commd3, Comt, Cops5, Copz1, Cox6c, Cpsf3, Crebbp, Csde1, Ctsb, Ctsc, Ctsd, Cul5, Dab2, Ddx1,
Ddx39a, Ddx3y, Ddx56, Dkc1, Dld, Dnaja1, Dnajb14, Dnttip2, Dpm1, Dppa2, Dppa3, Dppa3-ps, Dppa4, Dpy30, Dstn, Dusp14, Dynll1, Dynlt1b, Dynlt1f, Eapp, Ebna1bp2, Eed, Eef1a1, Eef1d, Eef1g,
Eif2b3, Eif2d, Eif2s1, Eif2s2, Eif2s3y, Eif3d, Eif3e, Eif3g, Eif3h, Eif3i, Eif3l, Eif3m, Eif4a1, Eif4e, Eif4g2, Eloc, Emg1, Ergic2, Erh, Esco2, Etfb, Exosc7, Exosc8, F11r, Fabp5,
Fam151b, Farsb, Fbxo15, Fcf1, Fdft1, Ftl2-ps, G3bp2, Gabarapl2, Gadl1, Gca, Gdi2, Ghitm, Gja1, Glul, Ftl1-ps1, Gm10123, Erhrt-ps, Kpna2rt, Rps18-ps6, Gm10275, GM10800, GM10801, Uba52rt, Gm12616, Gm12617,
Ap2m1-ps, Gm15387, Gm15427, Gm15459, Gm15500, Gm15501, Gm15542, Pramel33, Ubb-ps, Rpl35rt, GM20390, GM20678, Gm20768, Pramel42, Pramel56, Gm42669, Gm4617, Bhmt1b, Gm6863, Pramel35, Gm8172, Gm8797, Gm9385, Gm9794, Gm9800,
Gm9843, Gm9877, Gnb1, Gnpda1, Got1, Gpbp1, Gpd2, Gpn3, Gpx4, Gsk3b, Gtsf1, H2az1, H3f3a, H3f3b, Hat1, Hdac1, Hexim1, Hmgb1, Hmgcs1, Hnrnpa1, Hnrnpa2b1, Hnrnpc, Hnrnpf, Hnrnpk, Hopx,
Hormad1, Hprt1, Hsp90aa1, Hspa8, Hspd1, Id3, Idh1, Idi1, Impdh2, Irak1, Kars1, Kif20a, Krr1, Krtcap2, Lactb2, Ldha, Lrrc57, Ly6e, Mad2l1bp, Map1lc3b, Map3k1, Map4, Mapk1ip1l, Matr3, Mcm4,
Mcm7, Med10, Metap2, Mettl3, Mier3, Mif, Mix23, Morf4l1, Mpc1, Mrpl11, Mrpl18, Mrpl21, Mrpl22, Mrpl33, Mrpl42, Mrps18b, Msmo1, Msrb3, Mtch2, Myl12a, Naa25, Naca, Nanog, Nap1l1, Napa,
Ncoa4, Ndufa7, Ndufab1, Ngdn, Nhp2, Nip7, Nipal3, Nme1, Nme2, Nmt1, Nolc1, Nop10, Nop56, Nop58, Npc2, Npl, Npm1, Nub1, Nucleolin, Oaz1, Orc5, Oser1, Ost4, Pa2g4, Paics,
Pcnp, Phkg1, Pkm, Poldip3, Polr2b, Polr2e, Pomp, Ppat, Ppia, Ppid, Ppp1r16b, Pramel4, Prc1, Prdx1, Prdx6, Prkag1, Prps1, Psat1, Psma1, Psma2, Psma3, Psma4, Psma5, Psma6, Psma7,
Psmb1, Psmb2, Psmb3, Psmb5, Psmb6, Psmc1, Psmc2, Psmc4, Psmc5, Psmc6, Psmd1, Psmd11, Psmd14, Psmd2, Ptges, Ptges3, Ptma, Ptp4a1, Ptp4a2, Ptpn5, Pttg1, Pum3, Rack1, Ran, Rars1,
Rbm28, Rbm8a, Rbpj, Rbx1, Rfc1, Rfc2, Rfc4, Rnf13, Rnf181, Rnmt, Rogdi, Rpgrip1, Rpl11, Rpl13a, Rpl14, Rpl15, Rpl17, Rpl18a, Rpl19, Rpl21, Rpl22, Rpl23, Rpl23a, Rpl24, Rpl26,
Rpl28-ps1, Rpl3, Rpl3-ps1, Rpl30, Rpl31, Rpl32, Rpl34, Rpl35a, Rpl37a, Rpl37rt, Rpl4, Rpl41, Rpl6, Rpl7, Rpl7l1, Rpl8, Rpl9, Rplp0, Rpp21, Rpp30, Rps11, Rps13-ps1, Rps14, Rps15, Rps15a,
Rps16, Rps17, Rps18, Rps19, Rps19-ps6, Rps20, Rps23-ps1, Rps24, Rps25, Rps26, Rps27, Rps27a, Rps27l, Rps28, Rps29, Rps3, Rps3a1, Rps3a2, Rps5, Rps6, Rps7, Rps8, Rps9, Rrm1, Rrn3,
Rsl1d1, Ruvbl2, S100a11, Samd15, Sat1, Scyl3, Sdc4, Sem1, Serf2, Set, Sf3b6, Sfr1, Shcbp1, Sinhcaf, Sipa1l3, Skic8, Skp1, Slc1a1, Slc25a17, Slc38a4, Slc39a4, Smu1, Smyd5, Snf8, Snrpe,
Snrpg, Snrpn, Snu13, Snw1, Snx2, Snx6, Sord, Sp110, Spry2, Srp54a, Srp54b, Srsf7, Ssr1, Stip1, Stox2, Sub1, Sugt1, Sumo1, Sumo2, Taf7, Tagln2, Tax1bp3, Tcp1, Thyn1, Tigar,
Timd2, Timm17a, Timm23, Tk1, Tma7, Tmed5, Tmem41b, Tmx2, Tomm6, Tra2b, Trim43a, Trnt1, Ttc1, Ttf1, Txn1, Txndc12, Uba52, Ubb, Ubc, Ube2h, Ube2l3, Ube2n, Ube2v1, Ube2v2, Ubl5,
Uchl5, Ufd1, Ugcg, Umps, Uqcrb, Uqcrc2, Usp7, Utp11, Vdac3, Vps26a, Vps35, Vps41, Wdr12, Xpo1, Xrn2, Ypel5, Ywhae, Ywhaq, Ywhaz, Zan, Zc3hc1, Zmpste24, Zmynd8

Down-regulated or lower (499):
6820431F20Rik, 8030474K03Rik, Maip1, Abhd17c, Acadl, Acat1, Acot2, Actb, Actg1, Actn4, Actr2, Actr3, Adh1, Adrm1, Ahnak, Ak4, Akr1b8, Aldoa, Alppl2, Ank, Anxa6, Ap2a2, Ap2s1, Apoa1, Aqp8,
Arf4, Arglu1, Arih2, Arl1, Arl6ip1, Arpc2, Arpc4, Arpc5, Ass1, Atg16l2, Atp1b1, Atp2a2, Atp5f1a, Atp5f1b, Atp5f1d, Atp5mc3, Atp6ap1, Atp6v1b2, Atxn10, AU018091, Aup1, B3gnt5, BC003965, BC053393, Bcap31,
Birc6, Brwd3, Bsg, Btg1, CAAA01093181, Calcoco2, Calm1, Calr, Canx, Capg, Capns1, Caprin1, Capzb, Cbs, Cbx1, Ccdc12, Ccnb2, Cct4, Cd164, Cd84, Cdc20, Cdc25c, Cdca3, Cdca8, Cdh1,
Cenpa, Cgn, Chchd2, Chka, Cisd1, Cit, Ckb, Clcn5, Cldn4, Cldn7, Clic4, Clk1, Cltc, Cmpk1, Cndp2, Cnn3, Coil, Coro1b, Coro1c, Cox14, Cox5b, Cox6a1, Cox7b, Cox8a, Cpne3,
Crxos, Cs, Cspp1, Cul1, Cyp2s1, Nopchap1, Dctn2, Ddah1, Ddx5, Dhrs7, Dkkl1, Dmap1, Dmkn, Dnajb11, Dnajb6, Dnajc19, Dnm2, Dppa1, Dtymk, Echdc2, Ehmt2, Eif1, Eif1ax, Eif2b4, Eif2s3x,
Eif4g1, Eif5, Eif5a, Eif6, Elavl1, Elf3, Elovl6, Emp2, Eno1, Eno1b, Enpep, Eomes, Epas1, Epcam, Eprs1, Erbb3, Erdr1x, Erp44, Etfa, Exosc4, Fabp3, Fam120a, Fam50a, Fbxo5, Fgfr2,
Fkbp4, Fkbp6, Flrt3, Fmnl2, Foxn2, Foxo3, Frs2, Fth1, Ftl1, Fubp3, G3bp1, G430049J08Rik, Galk1, Gapdh, Gata2, Gata3, Gcnt1, Gcsh, Gdi1, Gipc1, Glrx, Glrx3, Gls, Gm10359, Timd5,
Gm12671, Zfp985, Gm13167, Gm14296, Elobl, Gm15710, Naa12, Gm17131, Gm17132, Mtrnr2l7, Gm21092, Gm29216, Gm2a, Gm3375, Gm42927, Rps7-ps3, Ncoa4-ps, Gm7336, Gm8355, Adrm1b, GM9864, Gnai2, Gnai3, Golga4, Golga7,
Golm2, Gpr137b, Gpx1, Grtp1, Gss, Gsta4, Gsto1, Gtf2a1, Gtf2h4, H2-K1, Havcr1, Hdgf, Hectd1, Hexa, Hgs, Hikeshi, Hjurp, Hk2, Hmga2, Hnrnpa0, Hnrnpa3, Hnrnph2, Hnrnpl, Hnrnpm, Hnrnpu,
Hpdl, Hsd17b6, Hsp90ab1, Hsp90b1, Hspa4, Hspa5, Hspa9, Hsph1, Huwe1, Ibtk, Id2, Ide, Idh3a, Idh3g, Igf2bp3, Immt, Isyna1, Jarid2, Kat6b, Kdelr2, Kdm3b, Kdm6b, Kif11, Kif24, Klf5,
Kpna2, Kpnb1, Krt18, Krt8, Lama1, Lamb1, Lamp2, Lars2, Lcp1, Lgals1, Lgals4, Lmna, Lrp2, Lrpap1, Lrpprc, Lrrc59, Lrrfip1, Luc7l2, Luc7l3, Macf1, Macroh2a1, Magea2, Manf, Marcks, Marcksl1,
Mcmbp, Mdh1, Mdh2, Me1, Med28, Mfsd1, Mgst3, Mki67, Mlf2, Mrfap1, Mrpl12, Mrpl17, Mrpl37, Msh2, Msh4, Msn, mt-Atp6, mt-Co2, mt-Co3, mt-Cytb, mt-Nd1, mt-Nd2, mt-Nd4, mt-Nd5, mt-Nd6,
Mt1, Mtf2, Mybl2, Myef2, Myh10, Myh9, Myl12b, Myof, Naa20, Nbr1, Ndrg1, Ndufa10, Ndufa6, Ndufa8, Ndufb11, Ndufs2, Ndufs3, Nedd4l, Neu1, Nfkbib, Nherf1, Nid1, Noct, Nono, Nop53,
Ogt, P2ry14, P4hb, Pabpc4, Papola, Parl, Pcbp1, Pcmtd1, Pdcd4, Pdcd6ip, Pdia3, Pdia6, Pebp1, Pfn1, Pgam1, Pgrmc1, Phb2, Pign, Plod2, Ppib, Ppp1cb, Ppp1cc, Pramel7, Prelid1, Prr13,
Prxl2a, Prxl2b, Psmb4, Psmd3, Psmd6, Psmd7, Psmd8, Ptbp3, Puf60, Qrich1, Rab11a, Rab1a, Rab1b, Rab3gap1, Rabac1, Rad23b, Rap2b, Rbbp7, Rbm25, Rbm3, Rbm39, Renbp, Rer1, Rest, Rfk,
Rhox5, Rpe, Rpl10, Rpl10-ps1, Rpl10-ps3, Rpl13, Rpl22l1, Rplp2, Rpn1, Rps10, Rps13, Rps13-ps2, Rps2-ps10, Rps4x, Rps4x-ps, Rps4l, Rragd, Rrp1, Sec31a, Sec61a1, Sephs2, Serpine2, Setd2, Sf3a2, Sf3b5,
Sfmbt2, Sgip1, Sin3b, Skil, Slc15a2, Slc25a3, Slc25a4, Slc25a5, Slc38a6, Slc39a1, Slc44a1, Smarca4, Smarcb1, Snrpa, Sod1, Sod2, Sparc, Spc24, Spcs2, Sptbn1, Sri, Srp9, Srpra, Srsf1, Srsf10,
Srsf2, Srsf6, Ssr3, Ssr4, Stard10, Stat3, Stt3a, Sucla2, Suclg2, Surf4, Sycp3, Sytl3, Taf1, Tagap1, Tbl1xr1, Tdrp, Tet2, Tfg, Tjp2, Tmem234, Tmem245, Tmem62, Tmx4, Tpd52, Tpi1,
Tpm1, Tpm4, Tpr, Tpt1, Trim28, Trip12, Tspan8, Ttyh2, Tuba1b, Tuba1c, Tubb5, Tubb4b, Txndc16, Txnl1, Uba1, Ube2a, Ube2c, Ube2i, Ubl4a, Ubtf, Uggt1, Unc93a, Upf1, Uqcrc1, Uqcrfs1,
Usp48, Usp9x, Utp14a, Utp3, Vamp7, Vapa, Vcp, Vdac2, Wbp11, Wdr1, Wdr18, Wdr31, Wdr76, Wfdc2, Wsb1, Wtap, Xlr3a, Yipf4, Ythdf3, Ywhah, Zfhx3, Zfp207, Zfp42, Zfp706

Gene list: Tet3 Blastocyst conditional Knockout GSE61329
Study: GSE61329
